Gene set: BE-66-UB12_10uM
Species: Homo sapiens
Database: Harmonizome dataset NIBR DRUG-seq U2OS MoA Box Gene Expression Profiles
Description: Dose=10uM (Novartis)
Set type: drug perturbation
Association: gene-drug perturbation associations by differential expression of gene following drug perturbation
Measurement: gene expression by RNA-seq

Increased expression (134):
LGALS3BP, LMNA, CDC20, TIMP1, NDUFA11, PPIB, LGALS1, RPS15, PDLIM4, FTL, GAPDH, RPS5, SSR4, BLVRB, TBCB, RPL28, COX8A, MZT2A, ADRM1, SEC61A1, ATOX1, CALU, NUDT1, NDUFA13, COX6B1,
S100A6, PLEC, HMGA1, RPS15A, RPL37A, RPL18, POLR2L, ROMO1, RABAC1, NDUFS7, NDUFB10, SCAND1, TPM2, HYAL2, EXOSC4, SNRPB, PHPT1, PAFAH1B3, RPL15, APLP1, SGTA, RPS2, KRT17, CD81, NDUFA3,
EIF5AL1, S100A9, ZNRD2, GPC1, RFPL4B, GSTP1, TAGLN2, MZT2B, EDF1, SNRPD2, FAU, A1BG, KEAP1, HSD17B10, BCAR1, NDUFB7, CCNI, TRAF7, IFITM3, S100A2, RNASEH1, SSNA1, SCAMP3, BSG, CCND3,
OAZ1, CSF2, POLR2E, CD70, PTOV1, PSMB3, RPLP2, ECI1, PIH1D1, BOP1, SFXN3, SRMS, MDK, TIMM17B, GET3, OST4, FAM174C, CENPM, SPATC1L, GBP2, MAP2K2, SLC3A2, UQCR11, SLC39A3, BCL7C,
GUK1, ACTN4, DNAJC11, LYPLA2, RRP9, ELOVL1, SPATA2L, CST4, MRPL30, PLK3, PMEPA1, P4HB, SLC25A11, HSPB1, CIB1, IER3, RNF145, EIF6, MUC12, CAVIN1, NCDN, KHSRP, RHOG, DDA1, TMEM160,
TAF10, AKT1S1, EPHA2, MXRA8, URM1, IDH3G, FAAP20, MFAP2, DISP3

Decreased expression (426):
DHRS2, TPM1, ACTG1, GNAS, CLPTM1L, PAPOLA, HNRNPD, RPL27A, HMGB1, HNRNPAB, LAMTOR5, RBM3, TUBB6, DYNLL1, NME1-NME2, CCT6A, RPL12, BEX2, PTMA, RPS17, C4orf46, ERH, EEF1A1, SRSF3, RPL23A,
NBEAL1, RPL34, RPS20, YBX1, SELENOH, SRPK2, PCBP1, RPS8, RPS12, TPT1, WNK1, ID1, SKP1, RPL10A, RPL3, SNRPC, PEX2, CCDC93, RAN, DNM1L, FSTL1, RANBP9, NPRL2, SNX12, BORCS6,
PDCD6IP, PRAME, TOMM7, UBE2K, SRP14, CLASP1, PLEKHA8, RPL7A, MARK3, RPL9, RPS27A, C17orf58, MCUR1, R3HDM1, RPS3A, DUT, RPS23, ANXA7, SMIM20, TPST2, SFPQ, RPL19, CEP76, RPL14, TTC3,
PCLAF, RPL23, SMYD2, C1QBP, ILF2, SDF2L1, RPL4, G3BP2, LAPTM4B, RPL17-C18orf32, XAGE1A, ATP9B, PARK7, MASTL, PABPC4, UBAC1, RPS28, RPS11, HAUS4, RPL37, SF1, STMN1, SLC43A3, SNRPG, SDR39U1,
SRSF2, CIAO2A, LAMTOR3, TFRC, SART3, SS18L2, MAGEA4, MRPL15, ALDH3A2, SVBP, LETM2, DKK3, ARPC1A, PPP1CC, YBX3, ESCO2, FAM168B, NNMT, DYNLT1, PEPD, TAF7, EBNA1BP2, PBRM1, RPL30, TMED2,
AKAP17A, MELK, ATRAID, EIF5, STAMBP, DDX5, PARN, CHAF1B, SRP54, EGFL7, MRPS14, MCM3, CHCHD1, RSL24D1, FKBP3, CALM2, CENPF, ERO1A, METAP2, CFDP1, FTH1, DBI, PRKAA1, ZNF622, MT2A,
B3GALNT2, NUDT15, TNNT2, UBE2J1, KHK, AGFG1, TMSB4X, SMC4, MCM7, BUB1, PIGO, BUB3, PLAC8, MTCH1, AFG3L2, SIK2, CCT4, HNRNPA2B1, CYTH1, CHCHD2, CCDC32, SNX24, RCN3, PSAT1, NOL11,
CTSL, CYSTM1, CDKN2D, EIF3F, CCZ1B, ATP5PF, PSMC5, SP6, ATP6V1D, PFDN1, ZNF133, RAC2, CYB561, CCNYL1, KDM1A, PAICS, HNRNPC, RPL6, CDC42, GNB1, ATP6V1G1, HS6ST1, RNF7, HSD11B1L, COMMD7,
TEFM, NDUFS4, RPL39L, ORC5, ANAPC7, NDN, TNNT1, MRPL58, CERS4, CAPN2, CNN3, SECISBP2, GTF2IRD1, UBE2B, IDI1, CLNS1A, NOMO1, HDAC2, MAP1LC3B2, TOR2A, BOD1, PEX11B, KDM2B, RPL21, HENMT1,
S100A10, TMEM98, FN1, SGCB, STARD5, TARDBP, KIF3C, CANX, GNL3, MAP1B, YWHAE, WBP11, TMED10, ARRDC3, APBA2, HDAC1, TRIM13, TELO2, ZNF90, RAB32, FUNDC1, KMT5B, COA4, RPS27L, GGA3,
BNIP2, SEC13, DERL2, TFDP1, PTPN23, DDX54, GLRX, OCIAD2, EIF3L, GINS2, NCBP2AS2, RPL36AL, DAZAP2, IRF2BP2, MAGEA3, NIN, EIF2B1, CAV1, BZW2, ZWINT, PCID2, SRSF8, PCBD1, SELENOK, HACD3,
SDCCAG8, SIPA1L1, CSE1L, HINT1, PSMB5, ACAD9, RCAN3, CLTA, SEPHS2, RPL5, MPC2, UBE2D3, SIVA1, MTERF4, MAGED1, PRTFDC1, MAPK1IP1L, ANXA1, COPRS, KNSTRN, PRIM2, UBR5, ZMIZ1, MAGEA12, PDCD5,
CBX1, TCEAL6, KRIT1, CRELD2, LANCL1, RPLP0, SOD1, ALDH6A1, CCNG2, ACCS, COLEC12, SRSF7, PSMD9, CFH, NUP62, OSBPL10, ELMO2, WWC2, RPL35, COL4A2, WNT5A, SUPT4H1, HDHD5, TRIO, SUMO2,
OSMR, TMA7, PMS2, CXCL14, CUL4B, PPP2CA, PITHD1, SPARC, TCEAL8, TSPAN14, COX14, IGFBP7, RPL27, PSMA2, DR1, CDK7, LRRC4B, RPL7, CDC45, HNRNPDL, ATP6V0C, AP4E1, ATP5MG, ABCD4, TRNT1,
HAT1, TTL, TP53RK, NACA, PPP6C, ID3, PDIA6, EIF2S2, MTUS1, EIF2B2, RAB7A, HSPE1, CBX2, SOCS1, AP5M1, TYMS, PIK3R3, RPS16, ZNF12, NETO1, PTPN21, DIXDC1, PAPSS2, CKS1B, TPGS2,
C8orf76, PFN2, TXNDC5, HNRNPA1, UQCC2, CHERP, FHL2, OLA1, ARHGAP17, GLRX5, ZPR1, RPS21, CDCA8, NEK7, CHRNB1, TM7SF3, NDUFA2, GNPNAT1, MZT1, INTS2, MESD, PCLO, EIF3I, C8orf88, RPN2,
RPS6KB1, COMMD1, CHST1, EIF4EBP2, COX20, MAGEF1, ARPC3, ZBTB25, CDK4, GPAT4, MPLKIP, RPS6KA3, TSPAN3, TXNDC11, ZNF667, AP3S1, PRPF38A, SPATS2L, ADAM9, GNPTAB, SMARCB1, MRPL14, PTPRM, MAPKAPK5, CCDC51,
CCT2
